Organism: Homo sapiens
Source: CM4AI KOLF21J CRISPRi Gene Perturbation Atlas, Harmonizome

Up-regulated genes (226):
CATSPERH, MYBPHL, ENTHD1, OR4D9, TYSND1, GPR61, SFRP4, UBA7, GGT6, HDC, FER1L6, HSPA1A, C2CD4B, ARMH2, WNT3, MKNK2, HAVCR2, FAM9C, RFPL2, CD79A, SORCS3, SLC10A6, NXPE1, CT55, TEX19,
ZMYND12, IL12A, TPBGL, NLRP14, CAB39, KCNJ15, NOX3, SAA1, STX11, H3-5, KCNA5, CD5, NMUR1, C8G, BTBD2, PXDC1, ZNF593OS, TGOLN2, TTC9B, TIAM1, PADI6, SKA2, RANBP3L, STRC, SENP3,
NPY2R, FIGLA, RTL5, PROKR2, OLAH, DRC7, SERPINA10, APOBEC3A, DYNLT4, IL22RA1, PIGZ, MZB1, MAB21L1, DCHS2, WDR64, ACTL10, B3GNT9, ATXN3, ZNF711, GPD1, ZDHHC13, FAM229B, SPATA9, CRYZ, FOXO6,
OR10A4, KRT3, ACKR5, CAMKMT, RASGRF2, SULT1A3, NXNL1, ASB9, DNMT3A, ARHGAP36, PHOX2A, UMOD, ACVRL1, S100A7, FAM221B, ARX, LENEP, TNFRSF14, HK3, AQP3, ZNF503, SMCO3, MSH5, SERPINC1, ENPP5,
SHROOM4, PLGLB2, P2RY2, MAPKBP1, PCDHGB1, NOMO2, SNX31, KRT17, CAD, FAM180B, ROPN1, SPATS1, TLR6, RGL1, PTP4A1, CABS1, LY6H, SLC25A45, CAMKV, CDH19, C20orf204, MYO1G, H2BW2, FGF10, ERLN,
AMIGO1, PRSS1, ANXA8, BCL2L10, BMP3, GBP5, PHF6, CAPSL, SCN2B, SLC25A41, NKX6-2, TOP2A, MARVELD2, GJB3, POTEJ, MUC20, MAJIN, SF3A2, SLC38A2, HELT, WARS1, ZNF263, SHISA6, THBD, NCK2,
ADGRA1, CGB2, SLC50A1, STMN4, TRIM7, CKM, PPP1R3G, TFAP2A, FFAR4, TRMO, H2AC1, TMEM132D, LOC124902436, KCNH5, COL17A1, ASB5, MRGPRX3, PCDH8, MICB, GALR2, ZNF705D, PIRT, CA14, PRRC2A, CALHM5,
IL36R, LRRC66, TAS2R10, DOK2, BSPH1, CELF6, BMPR1A, DNAAF19, DYNLRB2, ZNF648, GCM1, RSPO1, MRLN, AMER3, ARMCX5-GPRASP2, LDHAL6B, CLEC5A, GALNT5, KCNK16, WASHC3, VWC2, RHCE, SLC26A2, ACSL5, ODF2L,
HES4, MEMO1, RALGAPB, TSPAN8, PAK2, PGLYRP1, CHRNA6, HEPACAM2, HGD, EGR3, C1QTNF9, TNFRSF9, BCAS1, LRRC15, HRCT1, MTPAP, TUBA3D, CLCNKB, ZNF843, NLRP6, TNR, RADX, BPIFB1, GPR85, EPX,
NEMF

Silenced gene: KXD1
